Gene set: Dapagliflozin ((2S)-1,2-propanediol, hydrate)_CFPAC-1
Species: Homo sapiens
Database: Harmonizome dataset Tahoe Therapeutics Tahoe 100M Perturbation Atlas
Description: Dapagliflozin ((2S)-1,2-propanediol, hydrate) perturbation in CFPAC-1 cell line (Tahoe Therapeutics)
Set type: drug perturbation
Association: gene-drug perturbation associations by differential expression of gene following drug perturbation
Measurement: gene expression by RNA-seq

Increased expression (100):
FNDC3B, NDRG1, SMAD3, MYH9, MCL1, PCBP2, MAP4K4, ANKRD11, SLC2A1, APOL1, ITGB1, RAD51B, CCNY, SLC5A3, UBA6, ZFP36L1, MEF2A, PFKFB3, TPM3, RPS18, ADAM28, ITGA2, BNIP3, IRAK3, RPL3,
MT2A, ESYT2, AKAP12, MACF1, FHIP1A, GRB10, HPCAL1, TNIP1, APP, ZNF395, MUC4, GPRC5A, LPP, SAMD4A, PARD3, C3, HUWE1, PPP1R15A, NAMPT, NFAT5, HIF1A, ACTR3, PTPN14, ENO1, KMT2C,
RNF149, CD46, KDM6A, AGAP1, APLP2, HSP90AB1, TMEM51, IMMP2L, TGM2, HNRNPA1, TANC2, ANXA11, ITGA3, BCAR3, MSN, NUP58, DNMBP, PLAUR, RAB8B, HOOK2, RCOR1, TNFAIP2, CTNND1, AGRN, ABI1,
PADI1, INSIG2, RNASET2, TFG, ACTN1, AFAP1, IFI27, ZMIZ1, PLAT, UBE2D3, MAML2, CEMIP, KIRREL1, CMIP, SEPTIN9, SCD, UGCG, CAMK1D, SLCO4A1, ADAM17, NPM1, PLEC, SRSF5, PFKP, PICALM

Decreased expression (100):
GAPDH, EIF1, TMSB10, HSPA5, ANXA2, TMSB4X, PTMA, ACTG1, CD55, ABL2, VIM, ALCAM, CXCL8, HSP90B1, PABPC1, LOC112694756, FTH1, TPT1, IER3, TM4SF1, SYNE2, F3, FTL, LMO7, ARL6IP1,
CALM2, S100A6, MYO1E, MT1X, RAB1A, ARIH1, S100A10, RPLP0, RPLP1, PLAU, UBC, JMJD1C, RAB7A, H1-0, MORF4L2, SYNRG, MMP7, ZSWIM6, TSC22D2, INPP4B, GFPT1, RPL19, SLC38A1, RTN3, IGF2BP2,
AKAP9, GLS2, RPS8, CALM1, ARF1, NEDD4L, RBM39, SEMA3C, EZR, GNAS, ANKHD1, KLF5, SEMA3A, RLF, LOC102724023, MAP1LC3B, ARID4B, BICC1, PDIA3, UGDH, RPS24, FOXO3, NABP1, RPL34, MCTP1,
MARCKS, RPL35A, RUNX1, BRD2, CP, EMP1, RPL23, VDAC1, FBXO11, MED13, MICU1, RPL8, ATP1B1, HLA-E, IFRD1, POLR2A, BZW2, RACK1, LMAN1, ASH1L, HBP1, SLC7A11, DSG2, LGALS3, NPEPPS
